Gene list: BRD-K26872015
Species: Homo sapiens
Database: Harmonizome dataset LINCS L1000 CMAP Chemical Perturbation Consensus Signatures
Set type: small molecule perturbation
Association: gene-small molecule associations by differential expression of gene following small molecule perturbation
Measurement: gene expression by L1000 assay

Increased expression (199):
SNRPF, EPHB4, ATF5, PKIG, CD320, MGST2, SFN, CDC45, CANT1, PDXK, MARCKSL1, LSM4, DIO2, NUP85, NR2F6, RAD51B, MZT2A, SCAND1, MALL, MMP12, SFMBT1, RABGAP1, ARMC9, RHOB, AKR7A2,
JMJD7, AMD1, TIMM9, ZNF512B, DUOX2, RNPS1, ZNF148, PGLS, RHCG, MRPS7, ZNF185, MRPS11, NELL1, SP110, IL1RN, RAB8B, GNA12, CASP5, DDIT3, RASGRP2, HIRA, LILRP2, MRGBP, DEFA5, LY6D,
MMP1, FILIP1L, LEPROT, TMPRSS11D, KRT8, AIMP2, RHOC, TIMM13, ADGRE2, PPCDC, CLCA1, HSD17B11, APRT, MUC2, TMPRSS11E, ARHGAP6, ANKRD26, GREM1, FSTL4, PDE8B, VDAC1, KAT8, PALLD, NQO1, EIF2B2,
ADORA1, TBL1X, ITGAX, ZNF134, PGM5, SPINK4, HEMK2, EDF1, CCDC47, RAB31, TSPAN4, SMARCE1, DENND2B, AAGAB, CELSR3, TRAPPC3, ZNF12, COPS7A, TBXAS1, MLH3, NFU1, CEP63, ZEB1, CDHR2, LST1,
OLIG2, TMEM106C, CAMK2N1, FAM53B, PQBP1, CAND1, UBE2I, WNT5A, CCL7, RXRA, ALOX12, ARF5, CAPZB, JPT1, ENTPD1, CPS1, CDKN2B, EVPL, GNA15, NUP107, RAB8A, REG1B, THAP7, ATP5F1D, EMC8,
KRT33A, IL1B, AP3S2, NR2F1, SUSD4, PCGF1, CCT8L2, TRAPPC14, RPL26L1, SURF1, HTR1D, MRPL46, ATP5F1E, MUC3A, CCR6, IL7R, NKAPD1, MRPS2, MRPL40, COMMD4, NFIB, H4C1, RMND5B, HSD3B2, PSG4,
MRPL58, CD302, PDE9A, PLEKHO1, XYLT1, MTG1, COL1A1, GINS2, KLF5, CASP1, CIAPIN1, ZNF324B, ZFYVE9, NEURL1, NOP14, EPS8L3, IFT56, TYROBP, NPTX1, SYK, AGRN, PFN1, CAMK1D, SPAG11B, EPS15L1,
CFAP410, ALKBH4, CRLF2, MUC4, COL1A2, POP7, CDH17, CD86, PAK1IP1, CXCL3, CHMP1A, SUPT3H, SPACA9, COA3, RNF121, HIGD1B, SPHK1, EPPIN, BBX, CDADC1, RALGDS, PIP5K1A, EMC9, OLFM4

Decreased expression (228):
LRPAP1, NUCB2, UBE4A, GLRX, BLCAP, EPRS1, H2BC5, ANAPC5, HTATSF1, PYCR1, SLC13A3, RUVBL1, FDFT1, SRPK1, PDE4DIP, RPL6, MTHFD2, TOMM20, SF3B1, OVGP1, YWHAB, CSNK2A2, ARSD, SCGB1D1, ZNF215,
PIP, ARF1, MLEC, SIGLEC6, BMP6, NCAPD2, PDIA6, MAP1A, ELOVL5, MAN2A1, KCNS3, MYCN, LRAT, PROM1, VPS26A, GCNT1, HLA-C, SERPINI1, GORASP2, GADD45A, ITGA10, LPAR3, ALDH18A1, PAPSS1, FAM171A1,
CD8A, RAPGEF5, RPS25, RPLP0, NFE2L1, GPR75, ITM2A, UBE2A, DST, EZH1, PSEN2, ROR1, CA5B, KDM4C, H2BC9, PLCD1, POLR2B, RBM39, SLC11A2, HMBOX1, COPB1, TPM1, EFHD1, ACO2, RPS27,
TUT4, LGMN, SLC16A4, GPR88, STAT4, ARCN1, KIF21B, PGRMC1, DHX8, SYBU, DDX5, REC8, KIF2C, PABPC3, PIP4K2A, EIF4G2, SEL1L, NUCLEOLIN, TRO, UBE2C, MCCC2, AMPD1, CDKL1, PRDX4, INPP4A,
THRA, NRXN3, SKAP1, GHITM, MS4A3, NBR1, GATM, STX3, ACTN2, ADD2, PTPN1, SLC43A1, SLC22A1, UBR2, ST6GAL1, MRPS30, HLA-DOB, SH3GL3, MCM2, RAPGEF2, TMED10, RPS5, PCMT1, DLG3, CHST4,
MINDY1, DERL1, CNR1, SOX11, YES1, RPL27, LGALS8, AGTPBP1, ARID3B, SERPINB10, ADCY7, DYNC1I1, ATP5F1B, AURKC, ESRRG, PARP1, CREG1, RPS29, ARHGEF12, SYNE3, MAPRE2, RPS6KA2, HSD17B10, ENDOD1, RPN2,
POU2F3, USP53, DDX1, NNAT, GBA3, KDSR, RALBP1, GOT2, RUNX1T1, SLC9A7, SCAMP3, RSRC2, STAU1, DEPTOR, TMBIM6, PLEKHB1, KLKB1, TMEM120B, ARHGAP32, PSD3, MYO9A, GNRH1, HOXA1, GLS2, IGHMBP2,
HMGB3, TBX19, ZC3H11A, RPS19, MYL7, YWHAQ, GRB10, PDCD4, BLTP3B, RPA1, HNRNPDL, HSD17B12, PTPN11, UFC1, MAGED2, KDM2A, CMKLR1, MYO6, HLA-F, CD8B, ZXDC, SOX10, XKR8, PPME1, ME1,
EIF3E, KIDINS220, CHST1, THNSL2, NSUN6, SMIM14, PENK, PABPC1, KLF8, ICAM4, MBD1, RPS4X, WIPF2, SHTN1, AGAP1, DEFB1, CTCF, PLCG2, NPR2, SPATA6L, TAL1, ANO3, BIRC7, GRB7, CBX1,
CLIC4, ZNF451, TPT1
